CRCGN008_HEPG2_24H:J15
Homo sapiens, Harmonizome dataset Carcinogenome Chemical Perturbation Carcinogenicity Signatures

DMSO perturbation at 24 h in HEPG2 (Carcinogenome)

Set type: small molecule perturbation
Association: gene-small molecule perturbation associations by differential expression of gene following small molecule perturbation
Measurement: gene expression by L1000 assay

Increased expression (62):
P4HTM, HERC6, CEBPD, RPP38, C2CD2, SMIM40, PPARG, SSBP2, TXNL4B, PRR15L, CXCL2, PMM2, CDPF1, CDCA4, SH3D19, CXCR4, JADE2, GPER1, GPATCH8, AGL, IKBKE, RPA3, CYCS, HEBP1, KIF20A,
PRDX4, COPS7A, INHBE, VPS28, IFI44, ZBTB11, CHAC1, SLC35B1, PVRIG, CGRRF1, AGPAT1, NFATC4, CHN1, EZH2, PUS7L, UQCR11, BPHL, ACVR2B, BST2, STXBP2, ACYP1, YY1AP1, SCRN1, TMEM94, ISG15,
MX2, STIL, SLC5A1, LOC128125814, MZB1, MSL2, MYDGF, ADGRA2, BTN2A1, CCDC59, TRIM39-RPP21, CD99

Decreased expression (59):
LDHD, OXA1L, CASP7, ALDH1A1, UGDH, THAP11, TMEM109, KDM3A, TLCD3A, PCNA, FASTKD5, MAP7, RFC2, TCTN1, DNAJB6, GNAS, PRPF4, RBM15B, NR2F6, ZMIZ1, CCNB1, CLIC4, IFRD2, KIF16B, AOPEP,
ABCB1, TXNDC9, IDH1, NRIP1, NANS, BDH1, TMEM115, RDH14, CCNJL, SCAND1, BRINP2, WIPI1, PSMB10, EPM2AIP1, STAU1, GPN3, SLC31A2, PLXDC2, ACAA1, RPS6KA1, POM121, KHDRBS3, PTPRD, HAUS7, TUFM,
PDF, PCYOX1, PLA2G15, AP1B1, PI15, FEN1, LPCAT3, TYW2, EMX2
